Set: staurosporine-425
Species: Homo sapiens
Database: Enrichr library Old CMAP
Set type: genes differentially expressed after treatment with a drug or compound
Resource: http://www.broadinstitute.org/cmap/

Up-regulated or higher (100):
MPPE1, SIK1, PIGV, HMGCS1, ITGB5, MAP3K5, CD44, FNDC3A, FAM3A, NUCB2, KLHL28, DXO, PPP1CB, EGR3, BCLAF1, FRG1, NR4A1, GNAI2, TNFRSF21, LMF2, FKBPL, DHTKD1, CCHCR1, MRC2, NFKBIA,
THBS1, PTGES, ZFAND1, RBL2, HCG2P7, BMAL1, HMGXB3, GUSBP3, DLG5, JOSD1, PMEPA1, CLUHP3, SUPT6H, ZNF710, FOXO1, H4C11, S100P, NADK, NAA80, CGA, BMERB1, PTP4A1, FANCF, MAP3K3, YWHAQ,
IDH3G, ELOB, SLC35D2, HLA-E, EPM2AIP1, MAFG, PNPLA6, RPS2, DENND5A, SRF, PIN1, SFI1, RBM8A, ISG20, PCP4, TSPYL2, SYNGR3, FURIN, KIF23, GDPD5, UBE2D1, YLPM1, FOSL2, N4BP2L2, ATP1B2,
PI4KB, SH3BP5, WAS, C1D, PPFIA3, VAC14, IER3, RET, GREB1, GNA11, IFIT2, MED13L, EID1, MSMO1, NAV2, SAT1, INTS15, TFDP2, MRPS31, RPS11, PHLDA1, MRPL33, FKBP1A, ZC3H12A, IRS2

Down-regulated or lower (100):
CLDN4, CTDP1, NUAK1, PTPRT, MUC2, BHMT, HOXA4, RABL6, ZNF217, ARHGAP29, QTRT1, S100A1, CDH3, TET3, GSR, POU4F2, LOC100293532, BEGAIN, ANKRD40, UCP1, AKIP1, AP1B1, APCS, NMNAT2, SLC26A10P,
UGCG, SCIN, AXIN1, CD82, SP1, TLN1, TNS3, PCDHB6, CHRM4, BCL7B, GHR, INHBB, CLXN, AURKC, HILPDA, AMOTL2, GNA13, TMEM50B, EPHA2, PIK3C2B, MCHR1, SLC5A1, TULP4, FSCN3, ENTPD5,
ZNF586, PSG4, ERN2, MVD, EHMT1, CD5, CCDC33, PHC1, OVOL1, TPST2, CA5A, PGCKA1, IFNA10, HPS5, CDKN2AIP, TNFRSF12A, TMPRSS5, NDRG4, EPX, GRAMD1B, GABRQ, CFAP70, HSF2BP, LGALS13, ARSF,
TRAV8-3, EGLN1, UPK1A, OR1D2, EPHA4, CA2, PPM1E, ARHGEF28, SLC9A1, OCLN, PRKRIP1, CNTFR, TGM5, IL22, CA7, TBR1, OR1G1, DSCAM, DKK1, SMAD7, SYTL2, POMT1, RASGRP1, CLEC10A, KIAA0513
